CPC012 PC3 24H-BRD-K79619196-10.0
Homo sapiens, Enrichr library LINCS L1000 Chem Pert

Set type: genes differentially expressed after treatment with a drug or compound
Resource: https://clue.io/

Up-regulated or higher (38):
- AASS (aminoadipate-semialdehyde synthase)
- ACSF2 (acyl-CoA synthetase family member 2)
- ADRA1A (adrenoceptor alpha 1A)
- AKT1 (AKT serine/threonine kinase 1)
- ANKRD40CL (ANKRD40 C-terminal like)
- APEH (acylaminoacyl-peptide hydrolase)
- APOBEC3A (apolipoprotein B mRNA editing enzyme catalytic subunit 3A)
- ASMTL (acetylserotonin O-methyltransferase like)
- ATXN2L (ataxin 2 like)
- BMP3 (bone morphogenetic protein 3)
- CAPRIN1 (cell cycle associated protein 1)
- CAPZA2 (capping actin protein of muscle Z-line subunit alpha 2)
- CDC14A (cell division cycle 14A)
- CDKN2D (cyclin dependent kinase inhibitor 2D)
- CLEC16A (C-type lectin domain containing 16A)
- CLN8 (CLN8 transmembrane ER and ERGIC protein)
- DCAF11 (DDB1 and CUL4 associated factor 11)
- DNAI2 (dynein axonemal intermediate chain 2)
- DNAJC6 (DnaJ heat shock protein family (Hsp40) member C6)
- DUSP22 (dual specificity phosphatase 22)
- GINS3 (GINS complex subunit 3)
- GRK6 (G protein-coupled receptor kinase 6)
- KCNN4 (potassium calcium-activated channel subfamily N member 4)
- LDHC (lactate dehydrogenase C)
- LHFPL6 (LHFPL tetraspan subfamily member 6)
- MRPL15 (mitochondrial ribosomal protein L15)
- NEUROG3 (neurogenin 3)
- NRF1 (nuclear respiratory factor 1)
- OR1D2 (olfactory receptor family 1 subfamily D member 2)
- PRKD3 (protein kinase D3)
- PTGDR (prostaglandin D2 receptor)
- PTMA (prothymosin alpha)
- SIGLEC8 (sialic acid binding Ig like lectin 8)
- SPICE1 (spindle and centriole associated protein 1)
- ST7 (suppression of tumorigenicity 7)
- TANC2 (tetratricopeptide repeat, ankyrin repeat and coiled-coil containing 2)
- TCP11L1 (t-complex 11 like 1)
- TNFAIP8 (TNF alpha induced protein 8)

Down-regulated or lower (9):
ANPEP, ASB1, ATP2B2, C2CD2, GFI1B, IL6ST, OXCT1, PAK6, TFDP1
